# Gentamicin-656.6 uM in DMSO-Rat-Primary rat hepatocytes-1d

Organism: Rattus norvegicus
Source: Enrichr library DrugMatrix
Set type: genes differentially expressed in rat or human cells and tissues after a compound
Resource: https://ntp.niehs.nih.gov/drugmatrix/

Up-regulated or higher (236):
Selenop, LOC100910973, Mgmt, Sorbs2, Plbd2, Mgat4b, Man2a1, Serpina3c, Mgat3, Selenof, Enpp3, Skic8, Vmp1, Cops6, Ubl3, Tars1, Zc3h15-ps3, Cavin3, Popdc2, Nsmaf, Zfp644, Psme3, Gnb1, Cp, Comt,
Anapc11, Tomm22, Pfdn1, Tm4sf4, Psma4, Ndufb5, Psmd2, Rpl23, Sccpdh, Emc10, Adora3, Pigr, Ddx24, Tmem256, Ssna1, Cnpy3, Sypl1, Sf3b2, Pyroxd2, Snx3, Rbbp7, Wbp2, Anapc2, Dpagt1, Adipor2,
Ubxn6, Ube2e2, Uba2, Uap1l1, Phb2, Samm50, Smim14, Mrps12, Ak3, Tagln, Yipf1, Nrep, Tubb5, Eif4e2, Usp5, Mxd4, Rmi1, Mpp1, Pgap6, LOC120101643, Hectd1, Kpna3, Bsg, Nlgn2, Pmvk,
Atp5mc1, Banf1, Med1, Selenbp1, Cdh1, Xpo1, Prph, Rbis, Comtd1, Tram1, Sars1, Tacr1, Bcap31, Gypc, Csde1, Psmb7, Mpnd, Sdhb, Tnfrsf12a, Alb, Oxa1l, Sox4, Uxt, Acaa1b, Etf1,
C18h18orf32, Bnip3l, Med10, Fam76a, Zfp36l1, Rexo2, Nipsnap3a, Dus1l, Adtrp, Micos10, Psmb3, Tspan3, Srsf5, Atp5f1c, Echdc2, Tmem134, Fads1, Tardbp, Septin2, Apoa2, Rnf10, Tsen34, Myadm, Mpc1, Eif5b-ps1,
Epcam, Sdf4, Lamp2, Ubl4a, Hadh, Creg1, Acadm, Mrpl16, Ebpl, Slc12a7, Osgin1, Gdi2, Dnpep, Fbxw11, Tagln2, Akr1a1, Ppp2cb, Eif3a, Mrpl30, Copg1, Rpl6, Trim28, Sft2d2, Ldhal1, Hcfc1r1,
Sec11a, Coa5, Fkbp11, Lrpap1, Tm9sf2, Bckdhb, Tpm4, Mrpl28, Fam216a, Eef1b2, Acaa2, Mrpl43, Sdcbp, Tmem14c, Cyp2c6, Skap2, Psmc1, Hmga2, Stat3, Tcp1, Khk, Actl6a, Tceal8, Pkdcc, Ptpn11,
Hspa8, Gspt1, Psme2, Mrps23, Aldh3a2, Pkig, Akt1, Trak2, Trir, Slc4a4, Atp6v0b, Itih4, Decr1, Rpl12, Tfrc, Cdh17, Sms, Lsm14a, Adprs, Arf4, Adi1, P4ha2, Esd, Rpsa, Tmem176a,
Tes, Rarres2, Reep6, Atp5mc3, Cbfb, Cmpk1, Mal2, Fam120a, Anxa5, Eef2, Fez2, Chd4, Manba, Cnih4, Tmem147, UGT1A6, Cxcl16, Gpnmb, Glod5, C13h1orf115, Fbl, Slc6a18, Zfp655, Pacc1, Rps15,
Psmb10, Rnf5, Cxxc5, Hprt1, Ssr2, Rnaset2, Cops4, Myh9, Cstb, Clu, Hmgn1

Down-regulated or lower (364):
A2m, Acadl, Acta1, Acta2, Adam15, Adh1c, Agrn, Agt, Akr1c14, Akr7a3, Alad, Ang, Ap2m1, Apcs, Apoa1, Apoc1, Apoe, Araf, Arfrp1, Arl2bp, Asgr1, Atg101, Atp5mc2, Atp5mf, Atp5pb,
Atp5po, Atp6ap2, Atp6v1f, Bax, Bri3, Btf3, Bzw1, C1h11orf58, C1qbp, C2, C4bpb, Ca3, Cacul1, Calm2, Carhsp1, Ccl2, Ccnl1, Cd14, Cd2ap, Cd302, Cd63, Cdc42, Cdv3l1, Cebpd, Cept1,
Ces1c, Cfl1, Ciapin1, Cib1, Cideb, Cisd1, Cisd3, Clns1a, Cltc, Cope, Cox5a, Cpb2, Cr1l, Ctnnal1, Ctsl, Cxcl1, Cxcl9, Cycs, Cyp2c11, Cyp2c22, Cyp2e1, Cyp3a18, Ddi2, Dhrs1, Dmac1,
Dnajc15, Dnttip2, Dot1l, Dpm2, Dpp4, Dsp, Dstn, Dusp3, Dynll1, Eef1g, Egln1, Eif2s2, Eif3g, Eif3h, Eif4ebp1, Eif4g2, Eif5, Elp2, Emc3, Enpep, Ephx1, Exosc4, F10, Fads3, Fam3a,
Fam98a, Fbxw5, Fcgrt, Fetub, Fgb, Fh, Fkbp1a, Flna, Fth1, G0s2, Gabarap, Gc, Gclm, Gnpnat1, Grn, Gsta2, Gstm1, Gsta3, Gstp1, Gstt3, Guk1, Hmox1, Hp, Hsd17b6, Hspb8, Hspbp1,
Hspe1, Immt, Irak1, Itih3, Itpa, Jagn1, Jtb, Kansl2, Kat2b, Kdelr2, Kmt5c, Lamtor1, Lcn2, Ldha, Lgals3, Lmbrd1, Lrpprc, Lrrc42, Ltap1, Lurap1l, Lypla2, Lyplal1, Macroh2a1, Maml3, Manf,
Maob, Map2k5, Mapk6, Mat2b, Mdh2, Mgst1, Mif, Mmp14, Mpst, Mrfap1, Mrpl17, Mrpl18, Mrpl27, Mrps18b, Mrps30, Mrps7, Msmo1, Mtarc2, Mterf4, Nap1l4, Ndel1, Ndfip1, Ndufa3, Ndufa5, Ndufaf8,
Ndufb7, Ndufb8, Ndufs2, Ndufs7, Nedd4, Nedd8, Nek7, Nherf1, Nifk, Nipsnap1, Nme1, Nme2, Nop58, Npc2, Npm1, Nqo1, Nr0b2, Nsdhl, Nudc, Nudt21, Ola1, Orm1, Osbpl9, Ostf1, Ovca2,
P4hb, Paics, Papolb, Pdcd6ip, Pdia3, Pdlim1, Pdrg1, Pfdn5, Pgam1, Pgap2, Pgk1, Phlda3, Pkp2, Plin3, Pnrc1, Pole4, Polr2g, Ppa1, Ppp1cc, Ppp2r1b, Prdx1, Prdx2, Prelid1, Prkci, Prps1,
Psma2, Psma5, Psma6, Psmb2, Psmb9, Psmc5, Psmd11, Psmd3, Psmd6, Psme1, Psmg1, Ptcd3, Ptgr1, Pts, Pttg1ip, Pum3, Rack1, Rad23b, Rbm10, Rbm17, Rbm8a, Resf1, RGD1561181, RGD1564906, RGD1565157,
Rheb, Rhog, Rnf128, Rnls, Rpl10, Rpl21, Rpl29, Rpl32, Rpl35a, Rpl39, Rps10, Rps11, Rps17, Rps19, Rps20, Rps3a, Rps5, Rps6, Rps7-ps20, Rps8, Rraga, Rras, Rsl1d1, S100a16, Sar1b,
Sc5d, Sdf2l1, Sdhd, Sec11c, Selenoh, Sert1, Sgta, Sh3bgr, Shmt2, Slc22a18, Slc25a3, Slc31a2, Slc39a4, Slc3a2, Smad5, Smpd1, Snrpel1, Snx5, Sod1, Spcs3, Spns1, Spp2, Sptbn1, Srsf11, Stk38,
Stmp1, Stradb, Stt3b, Sub1, Sumo3, Swi5, Taldo1, Tgm2, Timm23, Timm8a1, Tle5, Tmbim6, Tmed10, Tmed7, Tmed9, Tmem205, Tmem222, Tmem254, Tmem50a, Tmem97, Tpd52l2, Tprg1l, Tpt1, Trappc6a, Tsku,
Tspan12, Tspan31, Ttc13, Tuba1b, Tubb4b, Txn1, Txndc12, Ube2g2, Ube2r2, Ube2z, Ufsp2, Ugp2, Ugt2b15, Unc50, Uqcc2, Uqcrc2, Uqcrh, Urah, Urod, Usp14, Usp18, Usp3, Usp33, Utp3, Vps29,
Vps9d1, Vtn, Wdr12, Wfdc2, Xpo7, Ybx1, Ybx3, Yipf5, Yrdc, Ywhag, Zfp219, Zmat2, Zwint
